CRCGN016_MCF10A.WT.HP_24H:O04
Homo sapiens, Harmonizome dataset Carcinogenome Chemical Perturbation Carcinogenicity Signatures

UnTrt perturbation at 24 h in MCF10A.WT.HP (Carcinogenome)

Set type: small molecule perturbation
Association: gene-small molecule perturbation associations by differential expression of gene following small molecule perturbation
Measurement: gene expression by L1000 assay

Increased expression (30):
TLR4, CCP110, SNAP25, LAGE3, AGR2, PPP1R13B, SDHAF3, CNRIP1, NOSIP, CGRRF1, RRS1, CALML4, SLC25A13, CHSY1, PARN, VAPB, OLFM1, LYSET, SYT1, TBPL1, COMMD10, BEX2, IFI44L, MGST3, ARMCX6,
SLC25A40, HERC6, GTF2E1, STMN2, PELI2

Decreased expression (28):
TES, HSPA8, S100A8, DYNLT3, SORBS3, SUPV3L1, APEH, IFRD2, TMEM115, TGM4, STK25, CBR3, MAGI1, ERBB2, PPP1R13L, LMF2, PPP6R2, MN1, PSKH1, RNF123, LYPD3, MATK, DIPK1A, POMGNT1, TRMT2A,
KRT14, PCSK7, MGAT4B
